Organism: Homo sapiens
Source: Enrichr library LINCS L1000 Chem Pert Consensus Sigs
Set type: genes differentially expressed after treatment with a drug or compound
Resource: https://maayanlab.cloud/sigcom-lincs/#/Download

Up-regulated or higher (244):
ABAT, ACTA2, ACTG2, ADD3, ADGRG2, ADGRG6, AEBP1, AFP, AGR2, AHCYL1, ALB, ALDH1A1, ALDH1A2, ALDH1A3, ALOX5AP, AMIGO2, ANO1, ANXA10, ANXA2, ANXA6, APOA2, APOBEC3G, ARHGDIB, ARMCX2, ASCL1,
ASPN, ASRGL1, ATP6V1B1, AZIN1, AZU1, BCHE, BEX1, C3AR1, C7, CAMKK2, CANT1, CAP2, CAPZB, CCN1, CCT2, CDC20, CDC45, CDH1, CDH11, CDH2, CES1, CFI, CHD4, CLDN10, CLEC11A,
CLIC1, CNN1, COL14A1, COL5A1, COL5A2, COMP, CPD, CRISPLD2, CSRP1, CTSG, CX3CR1, CXCL1, CXCL8, DAAM1, DDR2, DEFB1, DIRAS3, DLK1, E2F2, EFHD2, EGR3, EHD3, EIF1AY, EIF4A3, ELANE,
ENC1, EPCAM, EREG, ESR1, FAM111A, FAM3C, FCHO1, FLI1, FNBP1, FPGS, FUS, GALNT10, GASK1B, GATA6, GINS2, GLDC, GLIPR1, GNLY, GRAMD1C, GZMB, HAL, HIP1, HIPK3, HMGN1, HNMT,
HNRNPD, HOOK2, HP, ID1, ID4, INAVA, INPP5F, ISLR, JMJD6, KIF2C, KPNA2, KRT18, KRT19, KRT7, KRT8, LAMB1, LAMP5, LCN2, LEFTY1, LGALS1, LTA4H, LTBP1, LYPD1, LZTS3, MAGEA12,
MAGEA3, MAGEA6, MAGED2, MAPK13, MBP, MEIS1, MGP, MMD, MMP11, MS4A3, MUC16, MXRA5, MXRA7, MYB, MYH10, MYRIP, NAP1L3, NBPF10, NCKAP1L, NDN, NKG7, NT5E, NUP85, OLFML3, ORM1,
PBX1, PBX3, PCDH9, PCP4, PDGFRL, PEG3, PLAAT3, PLK1, PLS3, PMEPA1, PNMA2, PNN, PODXL, POSTN, PPP2R5E, PRDX1, PRNP, PRR13, PRTN3, PSCA, PTBP3, PTGIS, PTK2B, PTK7, PTPRN2,
PVALB, RAB15, RAB23, RAB25, RAB5C, RAMP1, RBM47, RFX5, RGS16, RGS4, RIMBP2, RNASET2, RNF167, RPS26, RUNX1T1, S100A10, S100A11, S100P, SAMD4A, SCAMP1, SCARA3, SCNN1A, SCYL2, SDC4, SEMA4C,
SERPINB2, SFRP4, SH3YL1, SLC25A24, SLC2A10, SLC39A4, SLC75A1, SMAD3, SORD, SORL1, SPART, SPINK1, SQOR, SRC, SRPX2, SRSF1, STX1A, SULF1, TACSTD2, TAF15, TBC1D1, TFDP1, THBS1, THBS2, THY1,
TLR4, TMEM14A, TPBG, TSPAN5, TSPYL4, TUBB6, TWSG1, TYMS, U2AF1, UBA6, UBR7, VNN1, VRK1, WASHC4, WT1, ZBTB38, ZFPM2, ZNF207, ZWILCH

Down-regulated or lower (242):
FHIT, CALML5, NIT1, WLS, HACD1, ISG15, METTL22, NDFIP1, NMU, CNIH4, FABP5, LYPD3, LONP1, NGRN, HSPB7, TMEM140, NQO2, NVL, TIMM9, LST1, TRIM2, PLAAT1, TPSAB1, TBC1D31, MAP7,
ZBTB18, FIS1, PLXND1, SNAI2, ORC1, KCNS3, CCNB2, GAL, SLC33A1, CENPE, SOX9, CXCL9, SFXN1, KRT14, RSAD2, S100A8, CD48, CD55, CSTA, RETREG1, MMP3, SERPING1, ST18, ABCC4, DENND1B,
DNAJA3, MRPS15, GRB7, CD36, ASB8, ATP2A1, CYBRD1, LOX, MYOZ1, KRT17, ASS1, SMAD1, TXNIP, FGL2, VWF, BEX3, PC, GNG11, SESN1, PLA2G2A, MYH2, C1QB, CD163, MYBPC1, NDUFAB1,
FAM13A, P3H2, PPP1R2, INSM1, ZDHHC6, DLX2, CLIC5, SPINK5, GPX4, PLA2G4A, APOD, COCH, RPL36, ARNT2, PTPRK, VGLL4, GNAI1, FHL1, LEF1, HOXD1, LY96, TNIK, DST, SAR1B, HEY1,
CA2, CA4, PGGHG, FKBP4, CTNND1, PLA2G4C, RYR1, SLC1A1, L1CAM, FABP4, IFITM1, SCGB2A2, ZNF750, SCML1, KRT6B, GTF3A, LAMP3, RGCC, TMEM259, CRYAB, MXI1, HMG20B, CTSL, TPP1, SEMA6A,
IFIT3, JAG1, TPSB2, FBXO28, IFRD1, HSPBAP1, CALML3, IRF7, PNPLA6, DDIT4, CXCL14, JCHAIN, CDKN1C, TRIB3, LGALS2, RTN2, CPS1, LAP3, NFE2L1, DSG1, PCSK6, TP63, TYMP, PTGS2, HLA-G,
MINDY1, CARD10, AGTR1, SPRR1B, IFIT1, HK2, CCN3, RFNG, CST3, TNFSF10, NES, A2M, IFI44L, DSC3, SLCO4A1, EMC7, IL1RN, DEGS1, C1QA, CXCL13, ITPRID2, ATF3, DPP4, ECI1, IFI44,
TMSB15A, RTN1, SLC27A3, DMBT1, PERP, PMP22, STAB1, FCER1A, HBB, TGFBI, DSG3, GPX3, CEBPG, PPL, CD52, PTPRZ1, CLCN3, CYTL1, PI3, SGK1, PRSS8, DSC2, MALL, STAM, NETO2,
HBD, CXCL10, RELN, HLA-C, GRN, MYOT, SLC38A2, CSRP2, ATF4, KRT6A, SDF4, TENT5A, MAOB, CADM1, PHLDA2, FSD1, SOD2, SUPV3L1, PIK3CA, AQP3, AKR1C3, IRS2, SLC6A8, ENPP2, SHOX2,
CHI3L1, MFSD12, DSE, EGF, F2RL1, CLCA2, CLEC7A, CES2, ADM, NTRK2, LPL, PAM16, ABHD3, MX1, PIN1, PPBP, SOCS1

Set: IRL-2500
